LMTK2
Homo sapiens, CM4AI KOLF21J CRISPRi Gene Perturbation Atlas, Harmonizome

Up-regulated genes (236):
ABCA8, ABCB1, ABI3BP, ACAT2, ACE2, ACSBG2, ACYP1, ADGRE3, ADIRF, AGMAT, ALDH3A1, ANGPTL6, ANKRD30A, ANKRD55, APOA2, ARL14EPL, ARL5C, ASAH2, ATP13A4, B3GALT1, B4GALNT2, BEGAIN, BLVRB, BNC1, BOD1L2,
BTBD19, BTC, C11orf87, C18orf63, C19orf67, C8orf48, CA5A, CALHM1, CAMK2A, CAPSL, CARD16, CATIP, CATSPERQ, CAVIN2, CBY2, CD160, CD300A, CDH15, CHST5, CLCNKB, CLEC4D, COL15A1, COPS9, CP, CTAGE9,
CTF1, CXCL14, CXCR4, CYP4A22, DBX2, DCN, DCUN1D3, DDX43, DENND1B, DNMT1, DNMT3B, DPRX, DSG3, DUSP29, DYNLT4, EFHB, ELOA2, EPHA10, EPO, EXOC1L, F8A2, FAM151B, FAM3D, FAM9B, FBP1,
FCRLB, FGF17, FOXQ1, FRG2C, FUZ, GADD45B, GAS2L2, GATA3, GGTLC1, GNGT1, GNPNAT1, GPR132, GRAP2, GREM1, GREP1, HIC1, HIGD1C, HIP1, HRG, HS3ST3A1, IFNE, IGFL3, IL10RA, IL1RN, IL31RA,
IL7R, IMPA1, IRF8, IZUMO3, KAT7, KCNH4, KIAA0825, KLF17, KRT13, KRT17, KRTAP5-10, L3MBTL3, LY6H, LY6K, LY86, MAGEA1, MAGEB17, MAZ, MBTD1, MED15, MEPE, MLN, MMP24OS, MORC3, MORN5,
MOS, MPL, MROH2A, MS4A15, MS4A5, MT1A, MYH1, MYO7A, MYPN, MZB1, NAIF1, NANS, NCCRP1, NEMF, NR5A2, NRGN, NT5C1A, NUBP2, NUDCD3, OIT3, OLAH, OR4M2, OVOL1, P2RX1, P3H2,
PATE2, PAX7, PDCD1LG2, PDGFRA, PEAK3, PELI1, PF4V1, PFAS, PGM5, PLCH2, POPDC2, PPP1R27, PPP1R3A, PRKCA, PRPH, PRR20G, PTK6, RAB40AL, RAET1E, RALY, RAMAC, RBM23, RBPJL, RFPL2, RGS11,
RLN1, RP1, RRAD, RS1, RUFY4, SACK1B, SCAPER, SCG2, SELL, SERBP1, SERPINB8, SH2D1B, SH3TC1, SLC17A3, SLC17A8, SLC22A9, SLC26A1, SLFN14, SLX1B, SNTA1, SPANXC, SRD5A2, SRL, TAC4, TAF8,
TAGLN, TAL2, TARM1, TBPL2, TCEA3, TEKT5, TESMIN, TGM6, THAP6, TMEM109, TMEM217, TMEM275, TMEM52B, TMEM71, TMEM86A, TMPRSS4, TP63, TPST2, TRIM45, TSBP1, TSPAN32, UGGT2, UGT2B7, ULBP1, USP17L7,
USP26, VWA7, XPO4, ZCCHC8, ZFP30, ZIC4, ZNF134, ZNF524, ZNF593OS, ZNF648, ZNF774
